Organism: Homo sapiens
Source: Harmonizome dataset RummaGEO Gene Perturbation Signatures
Set type: gene perturbation
Association: gene-gene perturbation associations by differential expression of genes across RNA-seq samples from NCBI GEO
Measurement: gene expression by RNA-seq

Increased expression (615):
IFITM2, HMGB3, MYCL, PRG2, RNF146, PRSS12, HMGB2, ECH1, NAP1L1, NME5, ZMIZ1, KIF13A, GCC2, STOM, MNS1, PDE4DIP, ACTR6, SRSF11, CCNH, HLA-C, ITGB4, SLC24A1, CASP3, MCL1, PFDN6,
TMEM178A, PLEKHB1, RIPOR3, IL1B, EFHC1, SLC16A9, RAB11FIP4, RNF13, RBM39, MAFA, H2AC6, TTC17, PLEKHA4, KIDINS220, CPNE2, KCND3, LUC7L3, DHX36, FOXI2, IRS2, HSD17B4, DDX46, DRC4, ATP1B1, ADAMTS5,
INHBA, HMGN5, SLC30A1, NCOR1, NKAPD1, OXSM, DNAJB4, SOAT1, BICC1, ARRDC4, ZRANB2, KIF21A, CXCL8, RBM34, POLR3GL, AIMP1, PCMTD1, CPEB4, GNG12, TTC8, ANKRA2, APLP1, EXD2, SMAD3, MAPRE2,
CIMAP3, ZFP36L2, DHRS3, LRRC1, KIF3A, RBM7, COPS2, PIR, RANBP9, LACTB, SYF2, EMC2, PPP1R9A, TCTN1, CFAP206, GPRC5A, LRGUK, MINDY2, TMED5, ZCRB1, THOC2, PDHX, EFNA1, MFSD2A, MINDY1,
SLC22A2, DNAH7, C5orf24, KNOP1, CFH, C1QTNF5, ENPP2, C11orf71, DRC3, CHURC1, OGDHL, CFB, EIF5B, NUDT9, OTUD1, CDKN1B, TDRD9, YTHDC1, DNAJC22, PHACTR3, PEX6, FEM1B, DECR1, NAP1L5, SMARCA2,
ALDH3A2, LLPH, CCDC80, TAF7, ZMAT1, PGM2L1, AFDN, AHI1, TULP4, CXADR, PRDM4, PDLIM5, YPEL3, KRTAP1-5, MX1, CTSO, SLC30A9, C1RL, ITGB8, VWCE, TGFB2, SCG5, CIRSR, BAZ1A, ZNF33B,
NFKBIZ, PPDPF, BBX, ERBIN, USP33, PCMTD2, STAG2, MAT2B, KRT38, RMP64, NOPCHAP1, HSPBAP1, RGS7BP, FBXO32, ATP6V1G1, PJA2, POGZ, KLF9, C6orf132, GNAI1, SMC1A, GPCPD1, SMAD6, BMP4, YIPF5,
HLA-F, KCNN4, PITPNA, TAF1D, MMP24, MFAP1, CFAP46, ENOSF1, AOPEP, SMARCE1, ERCC5, GJA1, DYNC2I1, FGFRL1, CCDC191, SARAF, CLEC4C, EIF2AK2, ASF1A, F3, PANX2, VPS41, CCDC57, UNC5B, ARHGEF26,
ABHD5, SON, MALT1, MMP28, ERCC6, SOCS3, MUS81, P2RY6, TEX9, SLC39A8, ZNF614, PTGR1, PAFAH2, SRSF10, RBM25, FXR1, GAPVD1, CETN2, ST13, ZNF146, GCLM, IRF9, RSPH1, CAND1, CYP24A1,
ARL4A, HLA-DQB2, ZNF638, GTPBP4, DDX43, SDC4, FILIP1L, MTUS1, SMARCC1, GASK1A, GPAM, EPB41L2, RRAGC, CCZ1B, FTH1, GHITM, IFIT3, HIPK3, DDR1, GASK1B, ZNF3, ZNF329, RAD50, SSB, IFIT2,
ZNF75A, GPR68, EFCAB11, THNSL1, OCLN, BRD3, SLC11A2, NBEA, SPECC1, IFI6, BTBD3, KCTD16, NMNAT3, CHI3L1, TBC1D10C, B4GALT4, CDKN2B, TF, LIAT1, PRDM8, SECISBP2L, HNRNPA2B1, TNFAIP1, PM20D2, LMO4,
SLC27A2, ACADM, RNF150, RPL35A, NUB1, SERPINE3, CPSF3, ID4, TNFAIP3, SCAF11, NSRP1, NUDT16, SLC7A8, BAZ2B, RPL34, INTU, PAPSS2, NABP1, GGNBP2, TNNT1, DAZAP2, GLS2, NEK7, RAB6A, AKAP9,
TRIM44, DMAC2L, NHLRC1, COL12A1, MSI2, RPAP2, IFT81, SLFN5, DACT1, ZNF600, RPL7L1, EFEMP1, HLA-E, TKFC, MPHOSPH10, PRPF38B, KCTD8, RAB31, FCGR2B, RBM43, PRKD2, KCNT2, TMEM101, HMGCS1, OXTR,
RHBDD1, PPID, MRFAP1L1, WNT2B, PPP1CB, ENDOV, SIAE, PSIP1, PARP3, MPEG1, CALCOCO1, BLNK, ZRANB1, HNRNPH2, SOX4, HP1BP3, PBLD, CEBPZ, TES, PKP4, MFSD6, PCP4, ITM2B, CCDC181, SLC48A1,
ENKUR, CSNK1A1, UTP11, CEBPB, HINT3, HERC6, RAB11FIP1, PALMD, CUL4B, PHLDB2, ANKRD12, MAB21L3, PRDM2, SEL1L3, CCL2, HLA-B, DESI2, DCK, PLK2, MAP3K8, TXNIP, CNBD2, SYNGAP1, CEP120, THAP5,
FKRP, HMOX1, CARS1, CIRBP, EIF2S3, CREG1, THG1L, AK9, GCA, DCN, EPSTI1, PPIG, ELL2, PROCR, CYP1B1, CRYAB, MCUR1, UFL1, RSRC2, F8, UBE2V2, NEK11, PCF11, IFNGR1, SERPINB2,
TRIM22, PNPLA7, MANSC1, C3, CEBPD, PPM1H, PHF11, ZNF396, CPT1A, LOC102724023, TRIM56, ALDH1A3, CITED2, ZNF155, ARRDC3, SFTPA2, PATL2, PMP22, ARMC3, PRRC2C, ZKSCAN1, DPY19L2, RTF1, ZNF608, PLAAT4,
MDK, MEX3A, PLAC8L1, RSPO3, PNISR, TBC1D9, IFIT1, TM4SF1, THRAP3, ZBTB5, BCAT1, USP2, DDX55, CCDC91, BPTF, SLC44A2, METAP2, SAP30, CFAP65, ZNF248, TNFRSF11B, MDGA1, PIGBOS1, DDX60, RMDN1,
OSBPL1A, NT5DC1, EIF3H, GLIS1, CFAP53, PHF14, UPF3B, EIF4E2, RPL17-C18orf32, ARID5B, TXNRD1, BAMBI, SAFB2, SMPD3, IFITM3, CAAP1, CFAP36, RND3, BCO2, UACA, LINC02610, ANKHD1, SMAD9, IGSF23, SAMD11,
KIAA0408, SP100, TOMM20, DDX5, TRAM1, PIERCE1, FAM177A1, H2BC26, IFT57, CXCL3, CHEK2, FOXC1, ZNF277, RAB9A, UPF3A, TBC1D3I, KCNK6, ZDHHC6, RNASEL, ARL9, DEK, DAB2, VEZT, ABCC6, NDUFS4,
SMPDL3B, IER3, H2BC12, SREK1, PCLO, GNRHR, PRRG3, BHLHE41, C1S, GPATCH4, IGF2, ARAP2, TEX2, XRN2, RBM6, TYW1, EIF3E, NPHP1, ANKRD1, SPAG16, H1-2, SERINC3, CARNS1, IFT54, ARID4A,
GRB7, CFAP96, TCAF1, SAMD15, DCAF8, TVP23B, CLU, CASP1, CRIPT, NFE2L2, CXCL6, NALF1, TAX1BP1, PTX3, ANP32E, KLHL5, GJD2, LRRC46, HSD17B2, AGTRAP, BMP6, RARRES1, SLC25A29, CFLAR, ADAMTS18,
TLCD2, HSPH1, GNPDA2, LZTFL1, ZBTB38, PEX19, PCNP, C1R, PLEKHA8, DNAAF4, GKAP1, VGLL3, ADIPOR1, CHI3L2, TRNT1, SIGLEC5, AKR7A3, APOL2, KRCC1, RPGR, LYPLAL1, GTF2B, STK24, SERPINB4, RPS27,
RWDD3, CCAR1, THBS1, ADAM32, SLITRK6, DCBLD1, RDX, SULT1C4, IL18, MFSD1, XPC, GET1, DUSP16, MOAP1, BCAS2, IGFBP5, DIO2, IFI30, PARD6B, TFAM, COMMD2, FST, USP40, TNFAIP2, SLC43A2,
PARD3B, FAM9A, MEI4, ACSM2B, NUPR1, WWC2, DDX3Y, SIX3, SLC4A1AP, RETREG1, RNF41, PPP1R37, ARID4B, TNFAIP6, GIMD1

Decreased expression (1206):
AARS1, AATF, ABCA3, ABHD12, ABHD2, ABL1, ABTB3, ACAA1, ACLY, ACTA2, ACTG1, ACTN1, ACTR1A, ACTR2, ADAM10, ADAM12, ADAM19, ADAM9, ADAMTS12, ADAMTS9, ADD1, ADGRG1, ADI1, ADORA2B, ADRM1,
ADSL, ADTRP, AFAP1L1, AGAP3, AGO2, AGPS, AHCY, AHNAK, AHNAK2, AHRR, AIFM1, AJAP1, AK5, AKAP12, AKT1S1, ALYREF, AMOT, AMOTL1, AMTN, ANAPC11, ANAPC5, ANGPTL2, ANKRD52, ANKS1A, ANKS6,
ANLN, ANXA1, ANXA5, ANXA6, AP1B1, AP1M1, AP2A1, AP2B1, AP2M1, AP2S1, APBB2, API5, APLP2, APMAP, ARAF, ARCN1, ARF1, ARF3, ARF4, ARHGAP21, ARHGAP22, ARHGAP6, ARHGDIA, ARHGDIB, ARHGEF10,
ARHGEF2, ARL10, ARL4C, ARPC1A, ARPC2, ARPC3, ARPC5L, ARRB1, ARSI, ASB9, ASCC2, ASIC2, ASPH, ATAD3A, ATF4, ATG2A, ATOSB, ATP13A2, ATP13A3, ATP1A4, ATP1B3, ATP2A2, ATP2B4, ATP5F1A, ATP5F1B,
ATP5MF, ATP5PB, ATP5PO, ATP6V0D1, ATP6V1B2, ATP6V1D, ATP8B1, ATP9A, AURKAIP1, AXL, B4GALT2, B4GALT6, B4GAT1, BACE1, BASP1, BCL2L1, BCL7B, BCR, BIRC5, BIRC6, BLOC1S1, BMP1, BOP1, BRIP1, BSG,
BTBD2, BTBD6, BUB1, BZW2, C11orf24, C12orf75, C1D, C3AR1, C3orf52, CALB2, CALD1, CALM3, CALU, CAMK2A, CAMK2B, CAMK2D, CANT1, CAPN2, CAPN5, CAPNS1, CAPRIN1, CAPZB, CARD10, CARS2, CAV1,
CBX6, CCBE1, CCDC102B, CCDC50, CCDC86, CCM2, CCN3, CCNA2, CCNB1, CCND1, CCT3, CD151, CD164, CD44, CD59, CD63, CD81, CD82, CD9, CDC20, CDC25B, CDC37, CDC45, CDC50A, CDCP1,
CDH4, CDK16, CDK4, CDPF1, CENPB, CENPF, CEP250, CEP55, CERS2, CFL2, CHAF1A, CHCHD2, CHD3, CIB1, CIZ1, CKAP4, CLDN11, CLDN2, CLIC1, CLPTM1L, CLSPN, CLSTN1, CLTA, CLTB, CLTC,
CMPK1, CMSS1, CMTM3, CMTM6, CNN3, CNOT1, COL13A1, COL18A1, COL4A1, COL4A2, COL5A1, COL7A1, COL8A1, COLGALT1, COPB1, COPS6, COPS9, CORO1B, CORO1C, CORO2B, COTL1, CPA4, CPED1, CPNE1, CPNE3,
CPSF4, CRAT, CREB3L1, CRIM1, CRMP1, CRTAP, CRYM, CSK, CSNK1E, CST3, CTBP1, CTDSP1, CTDSP2, CTSB, CTSD, CTSH, CTSK, CUEDC2, CYP4B1, CYTH3, DAD1, DAZAP1, DBI, DBN1, DCBLD2,
DCTN1, DCTN2, DDAH1, DDB1, DDI2, DDIT4, DDIT4L, DDOST, DDX41, DEF8, DENND10, DENND2A, DERL3, DFFA, DGCR2, DGCR6L, DHCR24, DHCR7, DHDDS, DHRSX, DHX16, DIAPH3, DICER1, DIPK2A, DKK3,
DLGAP4, DLST, DNM2, DNMT1, DNPEP, DOK3, DPEP2, DPP9, DRAP1, DSG2, DUSP10, DUSP3, DUSP7, DYNC1H1, DYNLRB1, DYRK3, DYSF, E2F7, ECE1, ECHS1, EDARADD, EEA1, EEF1D, EEF2, EFEMP2,
EGFR, EHD1, EHD2, EI24, EIF1AD, EIF2AK4, EIF3A, EIF3B, EIF3C, EIF3D, EIF3L, EIF4A1, EIF4EBP1, EIF4EBP2, EIF4G3, EIF5AL1, ELAC2, ELAVL1, ELOB, ELOVL1, EMC1, EMP1, EMP3, ENC1, ENTPD6,
EP400, EPB41L3, EPG5, EPHA2, EPHB2, EPHB4, ERAP2, ERGIC1, ERI3, ERLEC1, ERO1A, ESRRA, ESYT1, ESYT2, EVC, EXOC5, EXOC7, EXT1, EXT2, EXTL3, F2R, FADD, FADS2, FAF2, FAM120A,
FAM171A1, FAM222B, FAM234A, FAM50A, FAT1, FBN1, FBN2, FBRSL1, FBXO7, FDFT1, FEN1, FGD1, FGF5, FGFR1, FHIP2B, FHL2, FIS1, FJX1, FKBP10, FKBP11, FKBP1A, FKBP4, FKBP9, FLACC1, FLII,
FLNA, FLNB, FLNC, FLOT1, FMNL3, FN1, FNDC10, FOSL1, FOXK1, FOXM1, FOXN3, FOXP4, FRMD5, FUCA2, FURIN, FZD2, G3BP1, G6PC3, GALE, GALNT10, GALNT12, GALNT15, GALNT18, GALNT2, GANAB,
GAPDH, GAS6, GBA1, GFRA1, GFUS, GGA2, GINM1, GIPC1, GIT1, GIT2, GLG1, GLIPR1, GLMP, GLO1, GM2A, GMNN, GNA11, GNB2, GNG5, GNPDA1, GNPTAB, GOLIM4, GORASP2, GOT2, GPAT4,
GPC1, GPC6, GPNMB, GPR3, GPRASP2, GPS2, GPX1, GRB10, GRB2, GRK5, GRM6, GRN, GSPT1, GSTM3, GSTO1, GTF3A, GTPBP6, H2AX, H2AZ1, H2AZ2, HADHA, HARS1, HDAC5, HDGF, HEBP1,
HEG1, HEXB, HHIPL1, HIF1A, HINT1, HIPK2, HKDC1, HM13, HMGA1, HMGXB3, HMMR, HMOX2, HNRNPA1, HNRNPAB, HNRNPUL1, HOMER2, HPCAL1, HRNR, HS3ST3A1, HSP90B1, HSPA5, HSPA8, HSPB1, HUWE1, HYI,
HYOU1, ICAM4, IDH3B, IDH3G, IGF1R, IGF2R, IGFBP7, IL1RAPL1, IL4R, ILF2, ILF3, ILK, INSIG1, INTS1, INTS13, INTS3, IQGAP1, IRS1, ITGA1, ITGA3, ITGA4, ITGA5, ITGA6, ITGB1, ITGB5,
ITPR3, IVL, JAM3, JMJD8, JOSD1, JPT1, JTB, JUN, KCMF1, KCNH8, KCNMA1, KCTD1, KDELR1, KHDRBS3, KIAA0319L, KIAA1217, KIF1C, KIF20A, KIF20B, KIF23, KIF3B, KPNA2, KPNB1, KRT18, KRT7,
KRT82, KXD1, LAMP1, LAMTOR1, LAPTM4A, LARP6, LASP1, LAYN, LBX2, LDHA, LDLR, LGALS1, LGALS3, LGMN, LIMK1, LIMS1, LMAN2, LMBR1, LMF2, LMNA, LMNB1, LMNB2, LOC102724428, LOC112694756, LOX,
LOXL1, LOXL2, LPIN1, LRIG1, LRP10, LRPAP1, LRRC3, LRRC59, LRRC61, LRRC8A, LSM4, LTO1, LUZP1, LY9, LYPLA1, M6PR, MACROH2A1, MAD1L1, MAGED1, MAGT1, MAN1B1, MAN2A1, MAN2A2, MAN2B2, MAP1B,
MAP1LC3B, MAP2K3, MAP3K11, MAP3K3, MAP4K4, MAP7D1, MAPKAP1, MARCHF4, MARK3, MARK4, MARVELD1, MAST4, MCM3, MCM4, MCM5, MEA1, MEAF6, MED15, MED22, MED24, MEGF8, MESD, MFN2, MGAT4B, MGLL,
MGST1, MICAL2, MICALL1, MKI67, MKNK2, MLEC, MLF2, MLPH, MMP14, MMP2, MOGAT1, MORN2, MPRIP, MPST, MROH6, MRPL11, MRPL12, MRPL15, MRPL17, MRPL24, MRPL37, MRPL52, MRPS15, MRPS30, MRPS34,
MRPS6, MSANTD3, MSANTD3-TMEFF1, MSN, MT1E, MT2A, MTA1, MTA2, MTCH1, MTCH2, MTFR1L, MTFR2, MTHFD1, MTHFD2, MTLN, MTOR, MUSK, MXD4, MXRA7, MYBL2, MYCBP2, MYDGF, MYH9, MYL12A, MYL6,
MYO1E, MYO5B, MYO9B, MYOF, NAA10, NAA38, NACAD, NAGK, NAGPA, NANS, NAV2, NCAPD2, NCAPG, NCEH1, NCLN, NCOR2, NCS1, NDRG1, NDUFAF8, NDUFB9, NDUFS8, NECTIN3, NEDD8, NENF, NETO2,
NFASC, NFE2L1, NHERF2, NHP2, NIBAN1, NIBAN2, NID1, NID2, NLRP2B, NME1, NME1-NME2, NME2, NOLC1, NOMO1, NPC2, NPDC1, NPM3, NQO1, NR2F6, NRAS, NRBP1, NREP, NRG4, NRGN, NSD2,
NSFL1C, NT5DC2, NT5E, NUMA1, NUP210, NUP62, NUP93, NUSAP1, NUTF2, NUTM2G, OAF, OAZ1, OCIAD2, OIP5, OSBPL8, OSTC, P3H1, P3H3, P4HB, PABPC4, PADI1, PAFAH1B3, PALM2AKAP2, PANK2, PAQR4,
PBRM1, PBX2, PBX3, PCBP2, PCMT1, PCYOX1, PDAP1, PDE1C, PDIA3, PDIA4, PDIA6, PDLIM7, PDXK, PDZD11, PEA15, PEBP1, PEDS1, PEF1, PEG10, PEPD, PERP, PES1, PFDN5, PFKL, PFKP,
PFN1, PGAP6, PGM1, PGM5, PHB1, PHB2, PHGDH, PHKB, PHLDA3, PI4K2A, PICALM, PIDD1, PIEZO1, PIGY, PIH1D1, PIP4K2A, PITPNM3, PKN1, PLA2G12A, PLAU, PLCB3, PLCB4, PLCD3, PLCG1, PLEC,
PLEK2, PLEKHB2, PLEKHM1, PLEKHM2, PLEKHO1, PLIN2, PLIN3, PLOD1, PLOD3, PLP2, PLPP4, PLXNA1, PLXND1, PNPO, PODXL, PODXL2, POLE, POP7, POSTN, POTEF, PPA2, PPARG, PPIA, PPIB, PPIL1,
PPL, PPM1F, PPM1G, PPP1CA, PPP1R13L, PPP1R14B, PPP1R18, PPP1R9B, PPP3CA, PPP4C, PPP5C, PPP6C, PRAF2, PRC1, PRCP, PRDX1, PRDX5, PRELID1, PRKAG2, PRKCA, PRMT1, PRPF4, PRR11, PRSS23, PRXL2B,
PSG4, PSMA7, PSMB5, PSMB6, PSMC2, PSMC3, PSMC5, PSMD11, PSMD13, PSMD2, PSMD3, PSMD4, PSMD8, PSMF1, PSRC1, PTBP1, PTDSS1, PTEN, PTMS, PTPMT1, PTPRB, PTPRF, PTPRR, PVR, PWP1,
PXDN, PYGB, PYURF, QARS1, QDPR, QKI, QPRT, QSER1, QSOX1, RAB15, RAB35, RAB5C, RAB7A, RACGAP1, RACK1, RAD23B, RALGDS, RALY, RAN, RANBP1, RAP1GDS1, RAP2B, RAPGEF1, RAPGEF2, RAPGEF6,
RBM19, RBM3, RBM42, RCC2, RCN1, RCN3, REC8, RECQL4, RFX5, RGS10, RGS17, RGS3, RGS4, RHEB, RHOA, RHOBTB1, RHOG, RNASE1, RNF10, RNF187, RNF26, RNPS1, RPL12, RPL19, RPL23,
RPL27, RPL35, RPL39L, RPN1, RPN2, RPS10, RPS2, RPS23, RPS3A, RPS5, RPS6KA4, RPS8, RPUSD4, RRAS, RRM2, RRP36, RSU1, RTCB, RTN4, S100A10, S100A11, S100A13, S100A6, S100A9, SACS,
SAE1, SAMD10, SAMD4B, SBF1, SCAMP3, SCAP, SCARB1, SCARB2, SCD, SCN5A, SCRIB, SCRN1, SDC1, SDC3, SDCBP, SDF4, SEC11A, SEC13, SEC23A, SEC31A, SEC61A1, SEMA3B, SEPTIN11, SEPTIN7, SERINC2,
SERPINE1, SERPINH1, SF3B2, SF3B4, SFT2D1, SFXN3, SGMS2, SH3BGRL3, SH3BP4, SH3BP5, SH3D19, SH3GL1, SHC1, SHC3, SHCBP1, SHROOM1, SIGLEC15, SIPA1L3, SIVA1, SKI, SKP1, SLAMF7, SLC17A9, SLC25A5, SLC27A4,
SLC2A1, SLC35B2, SLC37A4, SLC39A13, SLC39A4, SLC6A4, SLC6A6, SLC6A8, SLC7A1, SLIT3, SMG5, SMIM29, SMPD1, SND1, SNF8, SNRPB, SNTB1, SNX12, SNX17, SNX7, SORL1, SPATS2L, SPC24, SPHK1, SPNS2,
SPRED2, SPRY4, SRMS, SRPRB, SRPX, SRRM2, SRRT, SSR3, SSRP1, SSU72, ST20-MTHFS, ST3GAL2, STARD3, STC2, STIP1, STK10, STK11, STK40, STT3A, STUB1, STX5, SUCLG1, SUMF2, SUMO2, SUPT5H,
SURF4, SUSD4, SWI5, SYNGR2, SYPL1, SYPL2, TAB2, TAC4, TACC1, TACC3, TAF10, TAGLN, TAGLN2, TAOK1, TARS1, TAS2R30, TASOR2, TAX1BP3, TBCD, TCF7L1, TCP1, TCTN3, TENM4, TENT5B, TEX261,
TFDP1, TFPI2, TGFB1, TGFB1I1, TGFBR2, TGM2, TGOLN2, THOC3, THOC5, TIMM13, TIMM8A, TIMP2, TIMP3, TK1, TLN1, TMA7, TMBIM1, TMBIM6, TMCO1, TMED10, TMED9, TMEM106C, TMEM147, TMEM14B, TMEM14C,
TMEM171, TMEM230, TMEM245, TMEM256, TMSB10, TMSB4X, TMSB4Y, TMX2, TMX4, TNFRSF1A, TNFRSF6B, TNFRSF9, TNIP1, TNPO1, TNS3, TOMM22, TOP2A, TPD52L2, TPI1, TPM2, TPM3, TPM4, TPX2, TRAF1, TRAM2,
TRAP1, TRAPPC5, TRIM27, TRIOBP, TRIP10, TRIP6, TRMT112, TRPC4AP, TRPM7, TSLIG3A, TSPAN14, TSPAN3, TSPAN8, TSPAN9, TTC4, TTC7B, TTLL12, TTYH3, TUBA3E, TUBA4A, TUBB, TUBB4B, TUBB6, TUBG1, TUFM,
TXN2, TXNDC5, TXNL1, TYMS, UAP1, UBA2, UBAC2, UBAP2L, UBB, UBC, UBE2C, UBE2G2, UBE2H, UBE2I, UBE2T, UBFD1, UBL4A, UCHL1, UCK2, UCP2, UHMK1, UNC13B, UNC13D, UQCC3, UQCRC1,
UQCRQ, UROS, USP36, USP4, USP7, UTRN, VAC14, VAMP5, VASP, VAT1, VCL, VCP, VDAC1, VDAC3, VEGFB, VEGFC, VKORC1, VKORC1L1, VPS25, VPS37A, VPS72, VTI1B, WDR1, WDR46, WDR5,
WEE1, WIPI2, WSB2, XBP1, XPO6, XPOT, XRCC6, XXYLT1, YARS1, YBX1, YES1, YKT6, YWHAB, YWHAQ, YWHAZ, ZBTB47, ZC3H15, ZC3H3, ZCCHC14, ZCCHC17, ZDHHC2, ZFP36L1, ZFYVE21, ZFYVE27, ZG16B,
ZMYND19, ZNF496, ZNF512B, ZSWIM8, ZWINT, ZYX

Gene list: GSE154197_1_v_0_ints13_human
rpe control replicate cell line arpe 19 sirna target non targeting retinal pigment epithial vs rpe ints13 gene body targeting knockdown replicate cell line arpe 19 sirna target retinal pigment epithial (RummaGEO, )
Study: GSE154197
Link: https://rummageo.com/term-search?q=GSE154197
